Organism: Mus musculus
Source: Enrichr library Drug Perturbations from GEO
Set type: genes differentially expressed after treatment with a drug or compound
Resource: http://www.ncbi.nlm.nih.gov/geo/

Up-regulated or higher (263):
Abcb10, Acadl, Acadm, Acadsb, Aco2, Acox1, Acsl1, ACSM2A, Acsm3, Acss1, Actb, Actg1, Adig, Adipoq, Adk, Agpat2, Ahcy, Aifm1, Ak2, Aldh1a1, Aldh6a1, Aldob, App, Aqp7, Arcn1,
Arf1, Arg2, Arhgap24, Arl4d, Arpc4, Ass1, Atp1a1, Atp1a2, Atp1b1, Atp5f1e, Atp5mf, Atp5mk, Atp5pb, Atp6v0e, B2m, Bcl6, Ca2, Ca3, Cacng5, Calb1, Capza1, Cdc50a, Cdh16, Cdkn1c, Ces1f,
Chchd10, Chkb, Chuk, Ciao2a, Cidea, Cisd1, Coa8, Colec12, Cox5a, Cox6c, Cox7a2, Cox8b, Coxfa4, Cpt1b, Cs, Csnk2b, Cstb, Ctsd, CYP2C11, Cyp2e1, Dbi, Defb1, Degs2, Dhcr7, Dhx15,
Dmrtc1c1, Dnase1, Dpp4, Echs1, Eef1a1, Egf, Egfr, Egr1, Ehhadh, EIF4G2-PS1, Eri2, F2r, Fabp3, Fabp4, Fabp5, Fhl1, Fmo3, Fos, G6pc1, Gapdh, Gclc, Ginm1, Cycs, Gnas, Gnpnat1,
Golph3, Gpx1, Grpel1, Gsto1, Gstt3, Hao2, Hibadh, Hmgb1-ps7, Hpd, Hsd17b12, Id2, Id4, Ier3, Ifi27, Igfbp7, Inmt, Itm2b, Itprid2, Ivns1abp, Junb, Kap, Kcnj1, Kcnj16, Kdelr2, Kdg4,
Klk1, KLK1C7, Laptm4a, Ldhb, Dld, Lgals1, LOC100912169, LOC100912446, LOC688869, Lpl, M6pr, Map1lc3b, Mat2a, Mdh2, Mecom, Mgst3, Miox, Mrfap1, Mrpl22, mt-Co1, mt-Co2, mt-Cytb, mt-Nd1, mt-Nd2, Myh10,
Mylip, Ncoa4, Ndfip1, Ndrg1, Ndufa11, Ndufa3, Ndufa6, Ndufab1, Ndufb11, Ndufb9, Ndufs1, Ndufs5, Ndufs8, Ndufv2, Nop2, Nr4a1, Nudt4, Oat, Osbpl8, Pcbp1, Pccb, Pck1, Pgam1, Phyh, Plekhb2,
Rbp7, Ppia, Prdx3, Prdx5, Prdx6, Prkar2b, Prlr, Prss35, Prss8, Psmb2, Psmb3, Ptp4a1, Rab1a, Retsat, RGD1563564, Rilpl2, Zfp36, Rogdi, Rpl10, Rpl11, Rpl26, Rpl29, Rpl32, Rpl41, Rpl5,
Rplp0, Rps15a, Rps16, Rps3a1, Rps7, RT1-CE16, RT1-DA, Samm50, Scamp3, Cd36, Scd1, Scn1b, Scnn1b, Sdhd, Serp1, Spp1, Sigirr, Slc15a2, SLC21A4, Slc22a2, SLC22A24, SLC22A25, Slc25a10, Slc25a3, Slc25a4,
Slc25a5, Slc27a2, Slc3a1, Slc4a11, Slc6a6, Slc7a13, Slco1a1, Snrpd2, Snu13, Snx9, Sostdc1, Stard10, Suclg1, Sugct, Me1, Tfcp2l1, Tff3, Thnsl2, Tmbim6, Tmed2, Tmem218, Tmem50b, Tmt1b, Tob1, Tomm7,
Tpt1, Tspo, Tuba4a, Tubb2a, Ubc, Ucp1, Umod, Uqcrh, Uqcrq, Vdac2, Vps29, Ywhae, Zfp36l1

Down-regulated or lower (337):
Ggt1, Nat8b-ps, RT1-A3, Ifitm2, Reep3, Rhot1, Ptges3, Rpl36a, CYP4F1, Rps2, LOC100361913, Pomp, Eny2, Taldo1, LOC100365899, Hspa5, Ppp1ca, Txn1, Hmgn1, LOC361914, Dab2, Ammecr1l, Eif4ebp3, Golga7, Aqp2,
Hbb, Tmem37, Espn, Ppp1cc, Tma7, Gstz1, Rpl31, Atp5mc3, Pdgfra, Nucleolin, Ctsa, Mtch1, Aldh2, Ggct, Plau, Fmo1, Plvap, Alg9, Idh1, Cys1, Gsta5, Slc25a25, Ugdh, Gamt, Ly6e,
Oplah, Hsp90b1, Aass, Rab8a, Dad1, Rps3, Pdzk1, Rps9, Mep1b, Fahd1, Rida, Pak4, Polr2l, Myh14, Mrps33, Herpud1, Slc17a3, Napsa, Nit2, Cmas, Itgb1, Eif5a, Fuca1, Clta, Aqp1,
Rps11, Atp5pf, Tinag, Mif, Stom, Psat1, Esd, Gnai2, Eif3b, Ap2s1, Slc12a1, Abcg2, Dao, Mapkapk2, Hsd11b1, Atp5pd, Haao, Acss2, Slc44a4, Col4a2, Tmsb4x, Nme7, Slc37a4, Cotl1, LOC287167,
Cndp2, Prelid1, Mgp, mt-Nd3, Rpl7a, Smim24, Rps29, Ccni, Spcs1, Rps8, Pamr1, Ergic3, Ddost, Vrk3, Tm2d3, RGD1563941, Prkcsh, Slc34a1, Cox4i1, Arpc3, Pecr, Sypl1, Aldh9a1, Folr1, Lamp2,
LOC100362049, Cryz, Pdzk1ip1, Gss, Bsg, Serinc3, Rbp4, Gcsh, Akr1a1, Ddt, Tsc22d3, Naca, Sumo3, Rbks, Phyhd1, Oxnad1, Cd24a, Slc39a8, Hdac6, Pah, Upb1, Kdelr1, St3gal5, UST5R, RGD1564865,
Syne2, Smg9, Osgin1, LOC306766, Slc17a1, Ddx5, Ddah1, Nop10, Copz1, Ctdsp2, Atrnl1, Rnf10, Xylb, MT2A, Slc38a2, Gatm, Mgll, P4hb, Tmlhe, RGD1305587, Tmem35b, AKR7A3, Atp5f1d, Ppp2r1b, Clptm1l,
Agmat, Plscr2, Tmigd1, Rhobtb1, Ccn2, Ctsl, Spon1, Slc47a1, Pgrmc1, Myl12b, Rpn1, Fasn, Sod1, LOC679823, Ubxn1, Khk, Rpn2, Pts, NAGLT1, Ndufb3, Gprc5c, Vamp8, Cldn10, Nme2, Slc6a18,
Cox14, Myl12a, Pa2g4, Serping1, Rtn3, Gabarapl1, Slc2a5, Qdpr, LOC100361467, Pcbd1, Ush1c, Mipep, Atp5mg, Kyat1, Cpq, Dctn1, Grina, Clic1, Glyat, Pter, Galm, Rpl8, RT1-T24-4, Smim22, Comt,
Capns1, Anp32a, Serf2, Rpl21, Rell1, Acy1, Rps5, Fam20c, Rhob, Iah1, Lrp2, Nqo2, CYP2D1, LOC688018, Mea1, Dcaf11, Resp18, Hmgn3, Irs2, Fkbp9, Tuba1c, Rab29, Atox1, Gstk1, Fbp1,
Nsfl1c, Hint2, Mterf1a, Cndp1, Adipor1, Trrap, Anpep, Gsta4, Ltbr, Fah, Txn2, Eno1, Map2k2, Glrx5, Rsu1, Tkfc, RT1-CE12, Nat8f1, Prom1, Tspan3, Gpx3, Cib1, Cd99, Pllp, Sgk1,
Fxr2, Fst, Hba-a1, Apom, MARC2, Sdc4, Polr2k, Myl6, Hspa8, Tomm6, Ndrg4, Ftl1, Ephx1, Btd, Vcp, Cst3, Psmd2, Pxmp4, Ctsb, Atf4, Sri, LOC689064, Ipmk, Zmiz2, Slc5a11,
Nat8, Atp6v0d1, Clk1, Prdx1, Acly, Fahd2a, Sema4b, Gsta1, Timm8b, Chdh, Kmo, Ddrgk1, Tpp1, Idh2, LOC688473, Hspa1b, Dnpep, Pttg1ip, Tmem50a, Pth1r, Ahnak, Plac8, Adgrg1, Scd1, Nid1,
Atp6v1f, Cela1, Tpmt, Igsf11, Rack1, Pdia3, Cxcl12, Dhrs7, Fxyd4, Srrm2, Litaf, Entpd5

Gene set: Rosiglitazone 77999 mouse GSE7193 sample 3091
Study: GSE7193
